Organism: Homo sapiens
Source: Enrichr library MCF7 Perturbations from GEO
Set type: genes differentially expressed in MCF7 cells after a perturbation
Resource: http://www.ncbi.nlm.nih.gov/geo/

Up-regulated or higher (198):
ALPG ANKLE1 ANP32D APOL5 ASAH2B ATP5MGL BPESC1 C2 C6orf15 CCL19 CCL3 CCL4L1 CFAP144P1 CFAP45 CHCT1 CKS2 CPN1 DAZ2 DDX12P DEFB116 DEFB124 DEFB134 DOC2B EIF5AL1 EPX
ERAS FAM153CP FAM209A FAM215A FAM230B FCGR2A FOS FTHL17 GCNT3 GDAP1L1 GP9 GPHB5 GRAP GSTA1 H3C12 H4C1 H4C6 HLA-DRA HLA-DRB1 HP HSP90AA4P HSP90AB1 HSP90B3P HSPA1A HSPA7
HTR3A IGBP1P1 IGKC IGLJ3 IGLON5 IGSF9B IL20 IL36A INTS4P1 JAM3 KCNJ8 KEL KIF27 KRCC1 KRT17P5 KRT5 KRT6B KRT71 KRTAP10-4 KRTAP11-1 KRTAP4-12 KRTAP4-4 KRTAP4-8 KRTAP4-9 KRTAP5-4
KRTAP5-7 KRTAP6-3 KRTAP9-1 KRTAP9-8 KRTAP9-9 LCE1E LCE2C LGI4 LINC02901 LOC100130331 LOC100130433 LOC100130857 LOC100131355 LOC100131756 LOC100131796 LOC100132147 LOC102724862 LOC149373 LOC392364 MAGEA5P MDGA2 MGC70870 MIR138-1 MIR181A2 MIR3120
MIR34B MIR492 MIR520B MYL10 MYPOP NANOS3 NPSR1 OBP2A OR10G4 OR10H1 OR13C4 OR1D5 OR1F2P OR1M1 OR2AT4 OR2T27 OR4D2 OR5AK2 OR5C1 OR6B1 OR7E13P OR7E35P OR7E5P OSTCP1 OTOP1
PHF21A PLCXD1 PLPP7 PNOC POTEC PTCH2 PTPN7 RAET1L RGS16 RMRP RNA18S5 RNA28S5 RNU1-28P RNU1-3 RNU4-1 RNU4-2 RNU4ATAC RNU5A-1 RNU5E-1 RNU5F-1 RPS9 RPSAP15 S100A2 SCARNA1 SDS
SEM1 SEPT5-GP1BB SERPINA13P SGK1 SNORA20 SNORA22 SNORA23 SNORA24 SNORA37 SNORA48 SNORA49 SNORA58 SNORA60 SNORA68 SNORA71D SNORA80B SNORD105 SNORD29 SNORD32A SNORD32B SNORD33 SNORD35A SNORD41 SNORD45A SNORD45B
SNORD46 SNORD53 SNORD54 SNORD58A SNORD68 SNORD82 SNX29P2 SPNS3 SPRR2D SPRR2F SPRR2G SYN2 TMSB4XP6 TPRX1 TRIM31 TSPY3 UBLCP1 UQCRH XCL2 ZNF71 ZNF733P ZNF835 ZNF90

Down-regulated or lower (402):
ABCA15P, ABCG2, ACACB, ACOXL, ADAT2, AIRIM, AKAP7, ALDH1A3, ALOXE3, AMER1, AMY1A, ANAPC1, ANKRD20A1, ANKRD20A3P, ANKRD31, ANKRD34B, ANKRD36BP1, AOPEP, AQP4-AS1, ARHGAP29, ASTE1, ATP6V1C2, BAGE4, BCOR, BHLHE40,
BMF, BPIFA4P, BRWD1-AS1, BYSL, CA8, CABLES1, CCDC73, CCNJL, CDR1, CDYL2, CEMIP2, CENPC, CENPW, CEP170P1, CLEC4E, CLK4, CLTC-IT1, CNNM1, CNTNAP3, COX20, CPEB4, CREG2, CRISPLD2, CUZD1, CXCL14,
CYP1A1, CYP1B1, CYP1B1-AS1, CYP4Z2P, DAB2, DAPP1, DCAF17, DEFB1, DEFB109B, DENND2C, DLL1, DLX1, DLX2, DNAJC5B, DNAPTP3, DNMBP, DOCK5, DPH2, DRD1, DUXA, EDC3, EFCAB10, EGR1, ELF4, FAM110B,
FAM156B, FAM227A, FASTKD3, FBXL12, FLJ36840, FLJ45950, FRS2, FSD2, GAFA3, GCFC2, GEMIN4, GLDN, GNL3, GOLGA8S, GPAT3, GPCPD1, GPM6B, GRHL3, GTF2F2, GUCY1A1, H2AC13, HAUS6, HECW2, HEXA-AS1, HEY1,
HORMAD2, IBA57, IGKV3-20, IL5, ITPKC, KBTBD8, KIAA1328, KIR2DL3, KIT, KLF7, KLHL18, KLRA1P, KLRC3, KLRC4-KLRK1, KLRF1, KRTAP19-6, KTI12, LAMA3, LCOR, LGALS9, LHX4, LINC00268, LINC02899, LIPH, LIPK,
LIPT1, LMCD1, LMO7, LOC100126582, LOC100127886, LOC100127951, LOC100128233, LOC100128922, LOC100130713, LOC100131860, LOC100132356, LOC100133299, LOC100287934, LOC100506127, LONRF2, LRIG1, LRIG3, LRRD1, LSMEM1, LY6G5B, LYRM9, LZTFL1, MACC1, MALAT1, MAPKAPK5-AS1,
MAPRE2, MARS2, MB21D2, MBLAC2, MCOLN2, MCOLN3, MEIG1, MGAT2, MIR1-1, MIR124-1, MIR141, MIR15A, MIR15B, MIR181A1, MIR181B1, MIR186, MIR19B1, MIR200A, MIR200C, MIR24-2, MIR25, MIR28, MIR301A, MIR30D, MIR376C,
MIR96, MIR98, MIRLET7C, MIRLET7E, MIRLET7F1, MIRLET7F2, MRTO4, MTFR2, MTLN, NAB1, NAG18, NEDD9, NFE2L2, NFKBID, NFXL1, NKAIN1, NOP56, NPR3, NR1D2, NSUN5P2, OCR1, OR1S2, OR4F29, OR5K1, OR6C2,
OTULINL, OVOS2P, OXGR1, PAGE2, PBLD, PCDHA6, PCID2, PDE5A, PDIK1L, PHC1, PIH1D2, PITPNM2, PLD6, PLEKHH2, POP1, POU1F1, PPRC1, PPTC7, PRDM1, PRO2964, PRTG, PSG2, PSG8, PTGER4, PWAR6,
RANBP3L, RASGRP3, REL, RGL1, RGS7BP, RIMKLB, RIOK1, RMDN2, RND1, RNY4, ROMO1, RPL31, RPSAP52, RPUSD2, RSRP1, RUNX2, S100A7, SACK1G, SALL4, SAMD9, SCG5, SDE2, SECTM1, SERPINB8, SETD4,
SETMAR, SHISA2, SIPA1L2, SIPA1L3, SLC16A14, SLC16A6, SLC16A9, SLC22A4, SLC25A19, SLC7A11, SNAI3, SNHG1, SNHG17, SNORA1, SNORA13, SNORA15, SNORA27, SNORA28, SNORA29, SNORA2B, SNORA33, SNORA36A, SNORA3B, SNORA4, SNORA41,
SNORA44, SNORA46, SNORA56, SNORA6, SNORA65, SNORA67, SNORA69, SNORA74A, SNORA75, SNORA9, SNORD102, SNORD115-14, SNORD115-31, SNORD115-39, SNORD115-43, SNORD115-44, SNORD116-14, SNORD116-20, SNORD116-21, SNORD116-24, SNORD116-4, SNORD12C, SNORD14C, SNORD14E, SNORD15A,
SNORD1A, SNORD1B, SNORD20, SNORD22, SNORD24, SNORD25, SNORD26, SNORD28, SNORD36A, SNORD37, SNORD38A, SNORD38B, SNORD42A, SNORD42B, SNORD49A, SNORD4A, SNORD4B, SNORD50B, SNORD51, SNORD52, SNORD56B, SNORD59A, SNORD60, SNORD7, SNORD73A,
SNORD74, SNORD75, SNORD77, SNORD78, SNORD79, SNORD96A, SNRPA1, SNX25, SPIN3, SPINK14, SPRED1, SPRY4, ST3GAL1, STAG3L5P-PVRIG2P-PILRB, STARD4, TAF1A, TAF4B, TAS2R20, TAS2R31, TAS2R50, TBC1D3, TBC1D30, TCP11L2, TDH, TEX14,
TFAP2A, THBD, TIGD1, TIPARP, TMEM120B, TMEM156, TMEM45B, TNFAIP3, TNFRSF11B, TRIM64B, TSACC, TTC14, TTC32, TTC39B, TUBB2A, TUFT1, TWNK, UQCRB, USP53, VDR, VIPR1, VPS54, VTCN1, WASH5P, WEE1,
ZBED11, ZBTB21, ZBTB24, ZBTB9, ZC3H12C, ZIC2, ZKSCAN2, ZNF12, ZNF14, ZNF175, ZNF208, ZNF229, ZNF26, ZNF268, ZNF283, ZNF324, ZNF398, ZNF443, ZNF529, ZNF551, ZNF627, ZNF670, ZNF705A, ZNF749, ZNF767P,
ZNF860, ZSCAN16

Set: TNFa 20 min GSE37139 mcf7:435
Study: GSE37139
